# CPC011 VCAP 6H-methyltestosterone-10.0

Organism: Homo sapiens
Source: Enrichr library LINCS L1000 Chem Pert
Set type: genes differentially expressed after treatment with a drug or compound
Resource: https://clue.io/

Up-regulated or higher (90):
AAGAB, ABI2, ABL1, ACAA2, ACKR4, ADA, ADCY9, AMDHD2, ANKRD12, APBA1, APOE, ARFIP1, ARHGAP28, ARID5B, ASAP2, ATAD2, ATG9A, ATP11B, ATP2C1, ATXN2L, B9D2, BMP10, C1orf35, CA12, CA14,
CACNG5, CAPN10, CCR1, CD81, CFAP45, CHRNA9, CLN3, COPS8, COX7A2, COX7B, CREB3L1, CREBBP, CUL5, CYP51A1, DDIT4, DEXI, DLEC1, DSG2, DYNLL1, EDA, EDA2R, EHD2, EP300, EPS15, ERG28,
EZH1, FMO5, FRZB, GPR161, HTR3A, ICAM1, IFT81, IL16, IPO9, ITGA5, ITGB5, ITPR1, KBTBD2, KRT16, L1CAM, LGI1, LSM14A, NFIB, NOL3, OGDH, P2RY14, PCGF2, PDE3B, PIGH, PLSCR2,
PLXNA1, PPARG, PPP1R14D, PREPL, PTK2B, RASGRF1, RENBP, RGS5, RRN3, SLC29A1, SORBS3, SOX11, TRAPPC6A, USP14, ZNF586

Down-regulated or lower (52):
BCLAF1, SMNDC1, BHMT2, KRTAP9-9, CYP3A43, DNAJC22, AP1S1, GPRC5D, GPER1, TRAPPC13, FBP2, PSMG1, RAP2A, SYNGR3, BRCA2, ASGR2, CD320, GABRR2, NUS1P3, UTP25, HLA-DRA, ALDH6A1, GRN, FOLR1, EPS8L2,
DOK1, COPB2, KIAA0319L, PLEKHH3, GM2A, MAN2B1, ECPAS, ADM, ANK2, FEV, LINC01565, GGA1, NHLRC2, AKT1, SPTAN1, KRT84, DDR2, VARS1, ALDOA, APBB2, DDX17, CDKN2D, FKBP4, AMPH, CLEC1B,
WASHC3, RFX5
